Cloxacillin (sodium)_hTERT-HPNE
Homo sapiens, Harmonizome dataset Tahoe Therapeutics Tahoe 100M Perturbation Atlas

Cloxacillin (sodium) perturbation in hTERT-HPNE cell line (Tahoe Therapeutics)

Set type: drug perturbation
Association: gene-drug perturbation associations by differential expression of gene following drug perturbation
Measurement: gene expression by RNA-seq

Increased expression (100):
HMGA2, MYH9, ADAMTS6, NAA16, FBN1, HIVEP2, ATP2B1, UACA, DST, FN1, PALM2AKAP2, INTS6, SLIT2, CXCL8, DSCAM, ARHGAP21, SIPA1L1, SLC5A3, TTC3, ERBIN, PLEKHA5, COG6, NGLY1, TCF12, PTPRK,
PDE3A, ATP1B3, ARHGAP22, STARD13, ATM, GOLGB1, ZBTB38, PEAK1, COL5A3, CDC42BPA, CANX, IPO5, FTO, HUWE1, LMO7, HNRNPU, SH3RF1, RABGEF1, TMF1, PDLIM5, MAML3, VEGFC, ERRFI1, RABGAP1L, DNER,
SAMD4A, MACF1, MKLN1, FBXL17, USP53, FNDC3A, LAMC1, TLN1, ANKHD1, KMT2E, BBS9, BPTF, TUT7, STC1, CCND1, HERC4, ASCC3, LRBA, PICALM, BIRC6, RASA2, HSP90AA1, FMNL2, GSK3B, NAB1,
USP9X, CAMSAP2, CFAP299, NCKAP1, APP, BRD2, ACTN4, PARP14, WNT5A, NF1, DGKH, CDK13, XRN1, OXSR1, MCPH1, PCBP3, RASSF8, DPYD, SKIL, GOLGA2, GLI2, ALMS1, LYST, NR3C1, RBMS1

Decreased expression (100):
VIM, SERPINE1, GAPDH, PRKG1, NDRG1, NALF1, ADGRB3, TMSB10, PAPPA, ABI3BP, COL6A2, OXR1, HLA-B, INHBA, TIMP1, TPT1, ADAMTS12, COL1A2, TGFBI, EMP1, PITPNC1, MMP1, GLIS3, AKAP12, FTL,
MT2A, RPL37A, FRMD4A, LTBP1, RPS6, GREM1, B2M, FNDC3B, SPARC, CDH13, COL6A1, ITPR1, SIPA1L3, SLC8A1, ABCA1, VCAN, RPS12, LIMS1, DIAPH2, RPL34, RPLP1, TNFAIP3, MMP14, MED13L, LGALS1,
ADM, HILPDA, RPL23, WSB1, RAI14, PFN1, ANXA2, TTC23L, RPL31, ADAMTS16, RPL35A, EFCAB13, PRRX1, GNAS, TENT5A, MEIS1, RPS8, LOC112694756, P4HA1, PRR16, RPL9, RPS19, PLOD1, CALM1, COL5A1,
RPS13, CD59, EIF1, NUCKS1, NAMPT, UBE2E2, RPL12, DDR2, RAB1A, RPS16, MARCKS, SBF2, KIAA1549L, SUPT3H, TMEM165, RPL28, TFPI, LRCH1, SEL1L, TRAM2, HLA-A, RPL17-C18orf32, RPS23, RPLP0, PABPC1
